OVOL1
Homo sapiens, Harmonizome dataset LINCS L1000 CMAP CRISPR Knockout Consensus Signatures

ovo-like zinc finger 1. This gene encodes a putative zinc finger containing transcription factor that is highly similar to homologous protein in Drosophila and mouse. Based on known functions in these species, this protein is likely involved in hair formation and spermatogenesis in human as well. [provided by RefSeq, Aug 2011] (NCBI Entrez Gene Database, 5017)

Link: https://ncbi.nlm.nih.gov/gene/5017
Set type: gene perturbation
Association: gene-gene associations by differential expression of gene A following perturbation of gene B
Measurement: gene expression by L1000 assay

Increased expression (249):
TUBB2A IFI27 ATF3 TNFSF10 SELENOP CASP10 PEG10 IFI44L CXCL14 LGALS13 MCOLN1 NVL FRS2 DEFB1 BPHL CASP1 HLA-DQA1 S100A7 H1-2 MX1 IFI44 IFIT1 TUBB2B BST2 SYNE3
MX2 PI3 CCL20 ZIC1 KLF6 USP18 JCHAIN MAGEA1 CCN2 ITM2C ISG15 TMEM176B H2BC5 SSX1 KLF4 XPO7 F2RL1 OAS1 EFNA1 RNF167 COMMD3 IFI16 KRT1 LGALS3BP RCAN1
H2AC6 ASS1 SERPINA5 IFI6 CDC42 IFIT3 AMDHD2 H2AC25 SLPI HEY1 EMP1 RTP4 TSPAN8 PALLD HNMT ECI2 TCTA RHOB AKAP9 CYCS LAMB3 ADH1B FMO2 KRT17 CP
EGR3 KYNU FCGBP STMN2 AQP3 LOC730101 CPVL SELENBP1 PSMB9 SGCE MAGEA12 EDNRB ELL2 FRZB CTSC OAS2 ATP5F1B LGALS2 CCNB1IP1 MTCH1 ANXA2P2 MAFB CASP7 CCN3 SLAMF7
LIMA1 KRT14 SPRR2B MZB1 H2BC12 LGALS9 GPM6B GLO1 ADAMTS1 PSMB8 GPC3 LCP1 CLEC2B MIA CLEC3B ERBB3 L1CAM TRIP6 CPM DUSP5 MAL TRIB2 COG2 NID1 COG7
WLS PLP1 SERPINB8 ANXA2 DNAJB2 KRT15 S100B SOWAHC FN1 BEX1 MAGEA3 RHOC PLA2G2A CLDN4 PACSIN2 EXT1 PGGHG SPINK5 SIX1 ZC2HC1A TIMP3 EZR PRR5 CRABP1 P2RX4
TLR4 PDLIM1 HSPB1 TPPP3 ABCA8 CNPY3 CLCA4 RSAD2 DDX60 CFB S100A2 HLA-DPA1 FMO4 PIEZO2 LAMP3 CHKB DDIT3 KRT5 ARMCX6 EFHD1 GP1BB IL2RG H2BC9 BBOX1 SOCS3
KLF2 XIC PWP1 RASGRP1 NELFE TSPAN1 NEFM TMEM14A C11orf58 TAF10 RND3 MMP10 ATP6V1E1 TSPAN7 WARS1 IRF7 FUS XAF1 SP110 CALML5 WASL LPAR6 POP5 SLC25A6 SOX10
CXCL1 BEX4 NDUFA9 PHLDA2 PLAT POSTN PDZK1IP1 PPFIBP2 DNAJC1 SPON1 KRT16 HSPA1A STC1 EMP2 SAMD9 DEFB4A OXA1L CASD1 DCLK1 LYRM4 SNX10 APOL6 KLHDC3 MYL10 SCN3A
MMP1 RETREG1 GOT1 OASL NUDT4 RNH1 APOD DENND2B MMP11 TPX2 ANGPT1 TCEAL9 SNHG32 DSP FOXC1 ARPC1A SLC16A6 EPAS1 GPRC5A LCP2 DNASE1L3 COL1A1 PROM1 ID4

Decreased expression (250):
PCNA, S100P, MPO, RASSF2, TPM2, SLC24A3, TYMS, BASP1, CLC, PDGFC, ACSL1, MS4A3, LSM5, TMEM158, SORL1, KANK1, IARS2, TESC, CKS2, HBD, TOB1, CCP110, PCLAF, MAP7, CEACAM6,
ADAM9, WASF1, ABCC4, TCN1, PRG2, PLOD2, S100A12, LYZ, PHACTR2, SPINT2, DEFA4, MMP9, ELANE, GREM1, ALCAM, CSF2RB, F5, CLEC11A, SERPINE2, ADO, SCD, SQLE, EIF5A, TIMP1, RGCC,
VPS13A, PBX1, TMX4, CAMP, CUX1, GOLGA8A, SPOCK1, PCP4, NIBAN1, PLN, AREG, PDE8B, TGFB1I1, ABCC1, TSPAN5, GINS1, AMIGO2, SIK1, SCG5, NPM3, RPS4Y1, SLC7A5, RAB11A, APMAP, TMCC1,
DHCR7, CCND2, CPOX, PF4, GCA, MYH11, ANXA3, GALNT7, NTS, NACC2, PTPRE, MGAM, PDLIM5, ELAPOR1, PRPS2, RPS17, CEACAM8, COMP, GRIA2, MN1, EREG, MTCL1, SEC61G, DRAM1, H1-0,
HDC, ZBTB18, H2AZ1, TLE4, XYLT1, CDH13, MYBL1, PTGIS, ZFP36L1, NUP58, GLB1L2, ZNF532, PCDH9, ARHGAP6, RHOBTB1, DKK1, TM6SF1, REV3L, ZBTB20, NOTCH2NLA, TGFA, VPS4B, MAN2A2, SNX5, LXN,
LTBP2, STK39, CCDC92, DUT, PGC, CEP170, MSMO1, OSBPL10, BTBD1, HELLS, SEC23B, NRGN, MSANTD2, GNAZ, PFDN4, WT1, EOGT, PKD2, PDZD8, MCUB, CST3, SULF1, ANKRD27, ZWINT, FKBP10,
PRKDC, HMGB2, SH3YL1, PPP3CA, CDCA4, JCAD, MAD2L1, QSOX1, AHSP, PPBP, MFAP5, CPA3, RUFY3, POLD3, PAX5, GAD1, NT5E, FTH1, HOXA11, SLBP, TNIK, CYP4F3, CPS1, CLEC5A, TRIM28,
ANP32E, FADS1, SKP2, SOX12, IRS2, HERC2, DES, FAM168A, HNRNPA3, KDSR, DACT1, MEX3C, TBL1XR1, DDRGK1, LRIG1, BCOR, PANK2, LDB3, DEFA5, CDS2, CTBP2, FEN1, TMA16, PEG3, BLTP1,
RETN, CADPS2, ZNF589, LRP8, LTBP1, MFAP3L, EIF2S3, RPS26, LRP12, ABHD4, SAC3D1, CNR1, HMGCS2, SSX2IP, TYROBP, MACROD1, CNTN1, CSF3R, LONP2, TNFAIP6, POMZP3, MCM6, TPSAB1, ATP6AP2, SACS,
RNF6, PDE10A, GREB1, FKBP14, TVP23B, PSMD5, SIM2, REST, TCL1A, CA2, ATP13A3, EIF1AY, RGS13, FBXO11, HHEX, NR2F1, HYOU1, CHIT1, GNG10, RPS6KA2, FILIP1L, RAB11FIP2, IDH3B, NANOG, BNIP3
